Gene list: CARD6
Species: Homo sapiens
Database: Harmonizome dataset LINCS L1000 CMAP CRISPR Knockout Consensus Signatures
Description: caspase recruitment domain family, member 6. This gene encodes a protein that contains a caspase recruitment domain (CARD), an antiparallel six-helical bundle that mediates homotypic protein-protein interactions. The encoded protein is a microtubule-associated protein that has been shown to interact with receptor-interacting protein kinases and positively modulate signal transduction pathways converging on activation of the inducible transcription factor NF-kB. [provided by RefSeq, Jul 2008] (NCBI Entrez Gene Database, 84674)
Link: https://ncbi.nlm.nih.gov/gene/84674
Set type: gene perturbation
Association: gene-gene associations by differential expression of gene A following perturbation of gene B
Measurement: gene expression by L1000 assay

Increased expression (249):
LTF, TPSAB1, FASN, MAP7, RPS4Y1, RNASE1, RAPSN, NUSAP1, AKR7A2, CDC20, LPAR1, OLFM4, CENPU, CD9, AGR2, CD320, HMGCS1, APOD, RPA3, SMYD3, TFF3, DCXR, ENPP4, HMGB2, TIMM22,
ITGAE, RAMP1, ZBTB18, TMEM106C, BCHE, REG3A, ITGB3BP, POLR2L, TMEM158, PENK, HMGB3, ALDH2, ALDH3A2, CHI3L1, KRT19, SLC5A6, CEACAM8, CAMP, ADAM9, METRN, EIF1AY, GNA11, VCAM1, PPA2, TEX30,
TECR, POLE2, NPC2, LGR5, SKP2, LGALS1, SLC37A4, DDAH1, MAD2L1, CA12, ZNF329, KCNE4, LCN2, KDM5D, BIRC5, AMD1, NRGN, LAMP5, FGFR3, AKR7A3, PCP4, LDOC1, MPC2, DBF4, BPI,
AKR1B1, AMACR, CDKN3, PLPPR1, ARMCX6, RACGAP1, KIF20A, LMNB2, CKS2, CTBP2, PTPRD, TSPAN12, MACROD1, DLGAP5, GNG10, HERPUD1, APMAP, PLAAT3, NSL1, XYLT1, BNIP3, RNASE2, RPA1, MAOA, LBR,
AKAP7, TM7SF2, CRYM, SRC, NIPSNAP2, INSIG1, SCRG1, ELOVL5, TMSB15A, NME4, NTS, GFAP, SDHAF3, FOXM1, LOXL1, NEK2, RNF43, LRIG1, EPHX1, FCGRT, NDUFB6, EMP3, NFATC3, ALDH3A1, SLC15A2,
ESR1, GSTA4, NDUFA3, RAB25, FCER1G, DEGS1, SPA17, AQP4, EFHC2, CDK1, NINJ2, MLPH, SLC2A4RG, CST3, ARHGAP22, LSM4, SCD, HADHA, RXRA, ZCCHC10, DEFA4, TYROBP, GUSB, CPSF4, PLCB3,
EIF4E, CPA3, APOBEC3G, CD81, VRK1, MS4A3, LSM2, MIOS, MMP9, ARL3, SLC3A1, CIT, OGFOD3, FBXO11, TK1, ABCA2, NPM3, SH3BGRL, HMGN5, HMGB1, P4HTM, PLOD2, BANK1, SLC44A4, MCM6,
CYB5A, ENC1, CCNF, YKT6, ALDOC, FSTL1, CCND2, MYBL1, EML3, CST7, PIMREG, LSM6, MYL1, TTC38, PTTG1, PSPH, SNRPG, SPARCL1, SUV39H1, TENT5C, NMU, VAV3, SCAF4, SMTN, COMP,
CLC, NUDT1, BCAT2, SUB1, KANK2, MAGEB2, CENPX, GINS1, DPM3, PLAAT4, DDX3Y, CCNB2, SLC1A3, ANKRD10, COL1A2, HS3ST1, DEPTOR, FAM162A, ASMTL, KCND3, CLDN3, H2AZ1, IPO13, TBL1X, RAB40B,
ISYNA1, PSRC1, MNAT1, GCA, GRIA2, TMEM14A, THAP12, HMGN2, COMMD8, PRKCB, CRYL1, DDX6, CLEC11A, MGAM, MSMO1, CTSH, DNALI1, BTBD2, ELN, TRAPPC2L, ATF1, SLCO4C1, H2AX, AKT1

Decreased expression (249):
HSPA1A, ATF3, CDKN1A, TM4SF1, IL32, XPO7, HSPH1, IFI27, MX1, MAGEA3, HSPB1, GBP2, LGALS3BP, CD55, MVP, KLF6, ADM, SIK1, ISG15, IFIT3, FABP4, CCN2, LAMB3, ROBO1, CYP4B1,
IFIT1, CXCL10, CRYAB, KRT14, ASS1, MAL, ID3, AKR1B10, TNFRSF10B, FZD6, LAMP3, SLC6A14, TRIM22, HMOX1, TNNC1, HSPD1, KLK10, ABLIM1, MX2, CHAC1, MYO1B, SAMD9, L1CAM, ISG20, HSPA6,
OXTR, DDX21, AQP3, P4HA2, OPTN, BAG3, MCL1, RBMS1, SPRR3, GPC3, KRT17, WARS1, ERAP2, ASAP1, FOSB, HYAL1, SERPINB5, MIR22HG, ANXA1, RPS6KA3, TNFSF10, CAST, BEX4, CD200, PSAP,
NAB1, NOLC1, TIPARP, GCH1, ID1, NFKBIA, F2RL1, TRIM29, CA2, WNK1, BMP2, S100A7, GAB2, IFI16, XIC, HOMER1, SGK1, SLC18A1, CLTB, BIRC3, CD93, RGCC, CMAHP, DNAJB2, EIF2S3,
HBEGF, ARHGEF3, AKAP12, NCOA3, IGF1R, LUM, KYNU, ACTA2, FBXL12, HSP90AA1, SP110, MT2A, KLF4, IL1RN, BST2, TCIM, IFI44, TNFAIP3, MTUS1, AHSA1, PDZK1IP1, EIF5A, MYO1C, EFNA1, CFI,
ALB, DNAJA1, RELB, TAP1, TFAP2C, TICAM1, SP100, RHCG, IFIH1, ETHE1, STAT1, MARCKS, MAGEA12, ZFPM2, ELL2, AIM2, SEMA3C, STAT3, KRT16, ZMAT3, TRIM14, ITGA6, CDV3, CLIC5, EPHA2,
ELF1, PRNP, REEP5, TNIP1, SFRP1, KLF7, CX3CL1, RRAD, DNAJB1, RSAD2, CXCL8, ZFAND5, PPP2CB, HSD17B2, FN1, SPRR1B, IFI44L, DEPP1, NID1, UCP2, EEF1A2, GIMAP6, PARP12, AREG, MBNL2,
LBH, ATP6V1H, TUBB2B, PLS3, OAS3, TMBIM1, LEPROT, ATP6V1C1, STOM, DSG2, BTG3, C1S, YIPF5, RHOBTB3, ETS2, EIF5, PIEZO2, ZBED2, PLK3, RTCA, KLF9, IL6ST, SGCE, KRT15, ADH1B,
TFRC, PDZD2, RIPK2, LPIN1, UBE2B, FLRT3, GRK5, PIK3CD, DEFB1, SPRR1A, IGSF3, FILIP1L, PMAIP1, CANX, OAS1, HSP90AB1, SELL, RFTN1, TENT5A, DAXX, UBE2E3, MAGEA1, FXYD5, RSL1D1, TSPAN8,
KPNA4, EXOC5, ETFB, INHBE, SLC39A14, MFSD1, NOP16, LCP1, MAP1LC3B, STK10, OSBPL9, PPP1R15A, RAB3GAP2, GOT1, DOCK9, ATP1A1, SERPINB1, DSC2, UBFD1, GPRC5A, LARP1, SERPINE1, EMP1, GRAMD2B
